EEF1A2
Homo sapiens, CM4AI KOLF21J CRISPRi Gene Perturbation Atlas, Harmonizome

Up-regulated genes (220):
HSD17B13, MDFIC2, OLIG1, H4C14, CTNND1, SERPINB8, GML, VMO1, TM4SF20, SLN, C11orf16, OR10A3, APOBEC4, ADRB3, KLHL33, PLA2G2C, PSORS1C1, TMEM31, ALOX15B, WDR36, ITPKA, HKDC1, ST8SIA4, LIPC, SLC34A2,
CYP2A6, MST1, ANKK1, THPO, LRRIQ4, AHSG, ZNF735, ATAD3C, FANCI, RNASE1, SCEL, FUT3, ASGR2, MBTPS2, NANOS3, NPPA, VN1R1, TNFRSF18, H2BC11, GJA10, GABRA6, KRT17, CLEC1B, IZUMO4, UBXN4,
IL17B, MGP, CEP295NL, SLC12A3, PTPRH, ADGRE3, KLHL6, ZNF98, IL17REL, MRC1, AGAP3, RMDN3, PPP1R27, PNMA5, THRSP, KCNS2, ITGB2, RRAD, SLC6A1, HTR3E, LDHC, ZNF726, TMEM14A, SNTA1, RIPPLY2,
PLK4, CASKIN1, CPLANE2, SLC34A3, CDH5, NPIPB15, MGAT4D, MAPK8IP2, KCNQ5, MCTP1, RBP7, FOXO4, TF, RIC8A, GATA5, IQCN, CCNT2, OXR1, PRR4, PDZD7, PPID, ESAM, TOE1, CD48, RAB7B,
FAM221A, MEIG1, CLRN2, FNDC8, GTF2A1L, FAM91A1, TEX38, ECM1, NEUROD4, SLC15A2, LOC114841035, CFHR4, KCTD18, CLIP4, PATE3, CLTB, TEX48, IFT25, FAM25A, FDXACB1, IL12B, FAM149B1, GOSR1, BCDIN3D, NPIPA9,
CFAP299, FATE1, SLC10A6, HSD11B1, SDSL, TBATA, PTPRE, CXCL14, CEACAM20, NKAPL, LGALS14, CBFA2T3, XPNPEP2, TMEM121, MYL7, C9orf43, MUC22, PATE4, SLC6A2, ZNF891, MESP1, CCDC187, SLC51B, SCNN1G, FGL2,
FAM131C, H3-7, NDRG1, LYPD5, PCDHB10, SLC28A1, SSTR5, OR2V2, HPX, TEX19, OR2AT4, MUC5B, IRS1, NLRP3, OTOP3, TECTB, POTEG, DIRAS2, ENPP6, PLA2G12B, CTAG2, TEKT2, IL5, S100G, TMEM62,
PPDPFL, BSND, GLYAT, SIK3, MS4A14, AADACL3, SUPT4H1, UNC79, ARHGEF37, EPS15L1, KCNJ16, PAX7, RPL3L, EREG, SMIM5, CD101, LIMS3, ID3, TBX21, RSPH4A, AKR1C2, ZBTB16, ZNF467, TRPV6, SPATA46,
GFI1, ZNF835, ACRBP, KLK11, DDX4, OR56A1, VWA3A, HNF4A, PRG2, CDH17, CIBAR2, AMER3, GPRASP3, CCDC166, HAVCR1, EIF2S3B, GSG1L2, CD80, MAS1, SEMA3G
